CPD003 PC3 24H-pyrvinium pamoate-10.0
Homo sapiens, Enrichr library LINCS L1000 Chem Pert

Set type: genes differentially expressed after treatment with a drug or compound
Resource: https://clue.io/

Up-regulated or higher (106):
- AAK1 (AP2 associated kinase 1)
- ADAMTS8 (ADAM metallopeptidase with thrombospondin type 1 motif 8)
- ADCY2 (adenylate cyclase 2)
- ADRA2B (adrenoceptor alpha 2B)
- AK2 (adenylate kinase 2)
- ALDH2 (aldehyde dehydrogenase 2 family member)
- ANP32A (acidic nuclear phosphoprotein 32 family member A)
- AP2S1 (adaptor related protein complex 2 subunit sigma 1)
- APOE (apolipoprotein E)
- ARHGEF18 (Rho/Rac guanine nucleotide exchange factor 18)
- ASRGL1 (asparaginase and isoaspartyl peptidase 1)
- ATP2B1 (ATPase plasma membrane Ca2+ transporting 1)
- ATP2B3 (ATPase plasma membrane Ca2+ transporting 3)
- BEX4 (brain expressed X-linked 4)
- BRD3OS (BRD3 opposite strand)
- CASP1 (caspase 1)
- CAV2 (caveolin 2)
- CCNA2 (cyclin A2)
- CDC14A (cell division cycle 14A)
- CLN5 (CLN5 lysosomal BMP synthase)
- CMAS (cytidine monophosphate N-acetylneuraminic acid synthetase)
- COPS7B (COP9 signalosome subunit 7B)
- COPS8 (COP9 signalosome subunit 8)
- DDX28 (DEAD-box helicase 28)
- DHRS7 (dehydrogenase/reductase 7)
- DNAJC6 (DnaJ heat shock protein family (Hsp40) member C6)
- DTNA (dystrobrevin alpha)
- DYRK1B (dual specificity tyrosine phosphorylation regulated kinase 1B)
- ENDOU (endonuclease, poly(U) specific)
- FBXO9 (F-box protein 9)
- GAPDH (glyceraldehyde-3-phosphate dehydrogenase)
- GNG5 (G protein subunit gamma 5)
- GRB10 (growth factor receptor bound protein 10)
- GRID2 (glutamate ionotropic receptor delta type subunit 2)
- HAVCR1 (hepatitis A virus cellular receptor 1)
- HEY1 (hes related family bHLH transcription factor with YRPW motif 1)
- HK1 (hexokinase 1)
- HSD17B11 (hydroxysteroid 17-beta dehydrogenase 11)
- HUNK (hormonally up-regulated Neu-associated kinase)
- HUS1 (HUS1 checkpoint clamp component)
- IDH2 (isocitrate dehydrogenase (NADP(+)) 2)
- IDUA (alpha-L-iduronidase)
- IFI44L (interferon induced protein 44 like)
- IGFBP1 (insulin like growth factor binding protein 1)
- JMJD7 (jumonji domain containing 7)
- JUN (Jun proto-oncogene, AP-1 transcription factor subunit)
- KCNMA1 (potassium calcium-activated channel subfamily M alpha 1)
- KLHL22 (kelch like family member 22)
- L1CAM (L1 cell adhesion molecule)
- LILRB3 (leukocyte immunoglobulin like receptor B3)
- LMO4 (LIM domain only 4)
- LOC644450
- LOX (lysyl oxidase)
- LSM14A (LSM14A mRNA processing body assembly factor)
- MARS1 (methionyl-tRNA synthetase 1)
- MLNR (motilin receptor)
- MPZL1 (myelin protein zero like 1)
- NEU2 (neuraminidase 2)
- NOL3 (nucleolar protein 3)
- NOS2 (nitric oxide synthase 2)
- NOTCH2 (notch receptor 2)
- NOX4 (NADPH oxidase 4)
- NPAS1 (neuronal PAS domain protein 1)
- NPAS2 (neuronal PAS domain protein 2)
- NPFFR1 (neuropeptide FF receptor 1)
- NPRL3 (NPR3 like, GATOR1 complex subunit)
- NR3C1 (nuclear receptor subfamily 3 group C member 1)
- NR4A3 (nuclear receptor subfamily 4 group A member 3)
- NRXN3 (neurexin 3)
- OPRM1 (opioid receptor mu 1)
- OXSR1 (oxidative stress responsive kinase 1)
- PHKA1 (phosphorylase kinase regulatory subunit alpha 1)
- PIGF (phosphatidylinositol glycan anchor biosynthesis class F)
- PKP3 (plakophilin 3)
- PLPBP (pyridoxal phosphate binding protein)
- PNLIPRP2 (pancreatic lipase related protein 2 (gene/pseudogene))
- PPFIBP2 (PPFIB scaffold protein 2)
- PPIA (peptidylprolyl isomerase A)
- PPP1CA (protein phosphatase 1 catalytic subunit alpha)
- PPP3CB (protein phosphatase 3 catalytic subunit beta)
- PROM1 (prominin 1)
- PTGDR (prostaglandin D2 receptor)
- RBMS1 (RNA binding motif single stranded interacting protein 1)
- REX1BD (required for excision 1-B domain containing)
- RFC5 (replication factor C subunit 5)
- RTN3 (reticulon 3)
- SHTN1 (shootin 1)
- SLC27A3 (solute carrier family 27 member 3)
- SNCA (synuclein alpha)
- SOS2 (SOS Ras/Rho guanine nucleotide exchange factor 2)
- STX1A (syntaxin 1A)
- SYNRG (synergin gamma)
- TAF1D (TATA-box binding protein associated factor, RNA polymerase I subunit D)
- TAF4 (TATA-box binding protein associated factor 4)
- TALDO1 (transaldolase 1)
- TANC2 (tetratricopeptide repeat, ankyrin repeat and coiled-coil containing 2)
- TBC1D1 (TBC1 domain family member 1)
- TCF12 (transcription factor 12)
- TM4SF1 (transmembrane 4 L six family member 1)
- TOR1AIP1 (torsin 1A interacting protein 1)
- TOX4 (TOX high mobility group box family member 4)
- UBE2C (ubiquitin conjugating enzyme E2 C)
- VWA7 (von Willebrand factor A domain containing 7)
- ZNF329 (zinc finger protein 329)
- ZNF451 (zinc finger protein 451)
- ZNF768 (zinc finger protein 768)

Down-regulated or lower (95):
ABHD6, ACTR5, AKR1C1, AMH, ANKRD10, APC2, ARHGAP35, ARMC9, ARPC5, ASB1, ASB4, ASMT, ATP2B4, ATP5MJ, ATRX, ATXN7L1, B3GALT1, BABAM2, BAD, BATF, BECN1, C2CD2, C2orf68, C9, CALR,
CAPNS1, CAPRIN1, CCDC85B, CD47, CD86, CDC16, CENPC, CEP85, CFAP410, CNIH1, COPB2, CPNE6, CR2, CRISP3, CRK, CRYBB1, CTSD, CYP1A1, CYP1A2, DAXX, DDX19A, DEGS1, DENR, DPF2, DRAM1,
EED, EML3, EPHB2, ESRRA, FAM149A, FBXO11, FBXW10B, FCMR, FERMT2, FOLH1, GABRR2, GFI1B, GM2A, GOLGA7, GPR161, GUCY1A2, HIKESHI, HROB, IARS2, KIF14, LRP10, LYRM1, NPRL2, NUP133, OXCT1,
PSME2, RAC2, RAI14, RECK, RNMT, RPL39L, RPN1, S100A13, SH3BP5, SPAG7, STAT5B, TGFBR2, TIMM17B, TMA16, TMCO1, UBE3B, ZC2HC1C, ZNF787, ZNHIT2, ZNHIT3
